Organism: Rattus norvegicus
Source: Enrichr library DrugMatrix
Set type: genes differentially expressed in rat or human cells and tissues after a compound
Resource: https://ntp.niehs.nih.gov/drugmatrix/

Up-regulated or higher (303):
Aadac, Abca8a, Abcb11, Abcc2, Abhd14b, Acad8, Acads, Acly, Acox2, Acp3, Acsl4, Adh1c, Adi1, Agt, Ak3, Akr1c14, Akr1d1, Akr7a3, Amacr, Aox1, Apcs, Apoa1, Apoa5, Arf5, Asgr1,
Tat, Atf3, Atosa, Atp5mc2, Atp5mf, Atp5pb, Atp5po, Atp6v1c1, Azgp1, Baat, Bckdhb, Bet1, Bkgd, Bri3, Bsg, Btf3, C1h11orf58, C4bpa, C5h1orf210, Calm2, Camk1, Cbr4, Cd14, Cd302, Cdc50a,
Cdo1, Cebpa, Cept1, CES5, Chka, Chrnb3, Cideb, Cisd1, Cltc, Cmpk1, Copb2, Cops9, Cox14, Cp, Cpb2, Cpeb4, Crem, Cstb, Cth, Ctsc, Cyb5a, Cycs, Cyp2a2, Cyp2c22, Cyp2c6,
Cyp3a18, Cyp3a23-3a1, Ddc, Decr1, Degs1, Dhrs1, Uox, Dpyd, Dstn, Ebpl, Eci3, Ei24, Eif2s2, Eif5, Emc3, Enpep, Ephx1, Ephx2, Ethe1, Exosc4, Fasn, Fbxl5, Fem1b, Fgf9, Fkbp1a,
Fmo3, Ftcd, Furin, G0s2, G3bp2, Gadd45a, Gamt, Gbe1, Gcgr, Gchfr, Gclm, Gdi2, Ggh, Glyatl2, Gnpnat1, Grhpr, Grpel1, Gsr, Gsta2, Gstm1, Gsta3, Gstp1, Herpud1, Hhex, Higd2a, Hpn,
Hprt1, Hrg, Hsd17b2, Hspb8, Iah1, Inmt, Irak1, Isyna1, Itm2c, Jtb, Jun, Kat2b, Kdelr2, Khk, Lamtor1, Lamtor2, LOC120101643, Lrp11, Ltap1, Lurap1l, Macrod1, Mal2, Maob, Mat1a, Mat2b,
Mbl1, Me1, Mpc1, Mrpl15, Mrpl17, Mrpl9, Mst1, Mtus1, Myh9, Naxe, Ndel1, Ndfip1, Ndufb8, Ndufv2, Nek7, Net1, Nfe2l2, Nherf1, Nipsnap1, Nit1, Nit2, Nme1, Nnt, Npm1, Nqo1,
Nr1h4, Nr3c1, Nsdhl, Ntmt1, Nubp1, Nudt4, Nup35, Orm1, Ostf1, Otc, P4hb, Pawr, Pbld1, Pcca, Pck1, Pdcd6ip, Pdia4, Pdk1, Pdk4, Pef1, Pfdn5, Pgrmc1, Plaat3, Pnpt1, Pnrc1,
Pnrc2, Ppa1, Ppm1a, Ppm1b, Ppp1cc, Ppp1r3c, Ppp3r1, Prdx1, Prdx2, Prdx4, Prodh2, Psma2, Psma5, Psmb3, Psmb7, Psme1, Ptger3, Ptgr1, Qprt, Rab11a, Rack1, Rbm39, Reep6, Retreg1, RGD1561181,
RGD1564906, Rheb, Rnf139, Rnls, Rpl10, Rpl10a, Rpl32, Rpl39, Rps10, Rps17, Rps20, Rpsa, S100a16, Sar1b, Scp2, Sdf2l1, Sdhd, Sds, Selenof, Selenow, Serpina10, Serpina3m, Slc22a18, Slc25a3, Slc27a2,
Slc2a2, Slc37a4, Slc38a2, Slco1a1, Sod2, Srsf11, Ssx2ip, Stap2, Stradb, Stt3b, Sub1, SULT1C1, Sult1e1, Sult2a1, Tbce, Tfrc, Tgfbr1, Timcc, Timm23, Tmbim6, Tmed2, Tmed7, Tmem205, Tmem223, Tmem50a,
Tmem53, Tmt1a, Tob2, Tpsb2, Trap1, Trappc6a, Tsku, Tspan12, Ttn, Txndc12, Ube2b, Ugdh, Ugp2, UGT1A6, Ugt2b15, Uqcrc2, Use1, Uso1, Usp3, Vkorc1, Vps25, Vps29, Vtn, Xylb, Yrdc,
Zfp36l1, Zfyve21

Down-regulated or lower (297):
Aadat, Abhd8, Acaa1b, Acaa2, Acadm, Acat1, Adipor2, Adora3, Adtrp, Aif1, Ak2, Akap17a, Akap4, Alad, Alas2, Alb, Aldh3a2, Aldh6a1, Amfr, Ang, Ankrd13c, Anp32e, Anpep, Apoa2, As3mt,
Asic3, Atp1b1, Atp5f1a, Atp5f1c, Atp5mc3, Avpr1a, Babam2, Bach1, Banf1, Bcas2, Bnip3l, C13h1orf115, C1qa, C1qb, C1qbp, C1qc, C1s, C3, C4bpb, C9, Ca3, Cavin3, Cbs, Ccdc47, Ccl6,
Cd74, Cdh17, Cela1, Ces1c, Chmp5, Chst10, Clcn1, Clk4, Clpx, Clta, Cnot10, Cnpy3, Comt, Copz1, Cpt1a, Csad, Csrp1, Ctsf, Ctsl, Cul3, Cxcl12, Cxxc5, Cyp1a2, Cyp2e1, Cyp4f6,
Cyp51, Cyp7a1, Dalrd3, Dcxr, Ddx24, Depp1, Diaph1, Dnajc3, Dpys, Dynlt3, Echdc1, Echdc2, Eef1b2, Eef2, Ehhadh, Enpp1, Esd, Etfb, F10, Fabp1, Fabp7, Fads1, Fads2, Fam162a, Fcf1,
Fcna, Fetub, Flna, Fmo1, Fth1, G6pc1, Gabarap, Gc, Gckr, Gjb1, Gk, Glod5, Glul, Gnmt, Gspt1, Gstt3, Gys2, H1f0, Hacl1, Hal, Hao2, Hectd1, Hibadh, HIST1H4B, Hmgb1,
Hmgcs1, Hmgn1, Hsd17b6, HSD3B, Hsd3b7, Hspa8, Hspe1, Ibsp, Icam1, Id2, Idi1, Igfbp3, Isca2, Itih3, Itih4, Jchain, Kank1, Kctd6, Klf9, Lamtor4, Larp4b, Lcat, Ldha, Ldhal1, Lipc,
Lman1, LOC120102456, Lypla2, Map2k5, Mgat3, Mgst1, Micos10, Mif, Minpp1, Mogs, Mpnd, Mrfap1, Mrpl27, Mrpl30, Mrpl41, Mrpl42, Mrps33, Mrps35, Mrps5, Msmo1, Msrb1, Mtarc1, Mtarc2, Napa, Ndufb10,
Ndufb5, Ndufb7, Nlgn2, Nop9, Nrep, Oaf, Osgin1, Pabir1, Pacc1, Pah, Papss2, Pdia5, Pemt, Pgap6, Pgk1, Phb2, Phlda3, Pigr, Pkdcc, Pkig, Plbd2, Plekhb1, Plg, Plpp3, Pmvk,
Pnpla2, Polr2i, Pon1, Popdc2, Ppcs, Proc, Prodh1, Prph, Psmd2, Ptpn11, Ptprj, Pts, Pttg1ip, Puf60, Pxmp2, Pxmp4, Rab17, Ran, Rarres2, Rbbp7, Rbp1, Rcl1, Rdh7, Reln, Retsat,
RGD1565157, Rnase4, Rnf10, Rnf130, Rpl29, Rpl6, Rps11, Rps6, Rps8, RT1-Da, Rtl8a, Sc5d, Sdhb, Selenop, Sephs2, Serp1, Serpina3c, Serpina3n, Serping1, Sert1, Sf3b2, Slc25a10, Slc38a3, Slc7a9, Slco2b1,
Smad5, Smagp, Smim14, Snx3, Son, Sparc, Spcs3, Spp2, Srd5a1, Srrm2, Ssna1, St3gal6, Stat3, Stmn1, Sts, Sult1a1, Sumo3, Swi5, Sypl1, Syvn1, Tacr1, Tardbp, Timm8a1, Tln2, Tmem14c,
Tmem150a, Tmem176a, Tmem256, Tpt1, Tram1, Trappc1, Tsc22d1, Tubb4b, Tubb5, Tyrobp, Uba2, Ubl4a, Upb1, Uqcrh, Urah, Vdac2, Wbp1l, Wdr83os, Wfdc2, Ybx3, Zc3h15-ps3, Zfand6

Gene list: Danazol-2000 mg/kg in CMC-Rat-Liver-5d
